LJP006 BT20 24H-AS-605240-3.33
Homo sapiens, Enrichr library LINCS L1000 Chem Pert

Set type: genes differentially expressed after treatment with a drug or compound
Resource: https://clue.io/

Up-regulated or higher (49):
- MMP7 (matrix metallopeptidase 7)
- PGGHG (protein-glucosylgalactosylhydroxylysine glucosidase)
- SULT1A1 (sulfotransferase family 1A member 1)
- MUC1 (mucin 1, cell surface associated)
- SLC11A2 (solute carrier family 11 member 2)
- MVP (major vault protein)
- SELENBP1 (selenium binding protein 1)
- LCN2 (lipocalin 2)
- CTNND1 (catenin delta 1)
- DDR1 (discoidin domain receptor tyrosine kinase 1)
- DENND2B (DENN domain containing 2B)
- TSC22D3 (TSC22 domain family member 3)
- PLAAT4 (phospholipase A and acyltransferase 4)
- IGKC (immunoglobulin kappa constant)
- CX3CR1 (C-X3-C motif chemokine receptor 1)
- HLA-G (major histocompatibility complex, class I, G)
- WFDC2 (WAP four-disulfide core domain 2)
- PDZK1IP1 (PDZK1 interacting protein 1)
- KRT14 (keratin 14)
- ENDOD1 (endonuclease domain containing 1)
- TCTA (T cell leukemia translocation altered)
- SIRT3 (sirtuin 3)
- LTF (lactotransferrin)
- PTN (pleiotrophin)
- C3 (complement C3)
- CKB (creatine kinase B)
- KRT15 (keratin 15)
- PRKCD (protein kinase C delta)
- PACSIN2 (protein kinase C and casein kinase substrate in neurons 2)
- PIK3R1 (phosphoinositide-3-kinase regulatory subunit 1)
- CFB (complement factor B)
- TNS1 (tensin 1)
- TNC (tenascin C)
- VIM (vimentin)
- CP (ceruloplasmin)
- PEG10 (paternally expressed 10)
- GABRP (gamma-aminobutyric acid type A receptor subunit pi)
- HMOX1 (heme oxygenase 1)
- SELENOP (selenoprotein P)
- GJA1 (gap junction protein alpha 1)
- FCGBP (Fc gamma binding protein)
- FADS2 (fatty acid desaturase 2)
- CCNG2 (cyclin G2)
- NEFH (neurofilament heavy chain)
- ENPP2 (ectonucleotide pyrophosphatase/phosphodiesterase 2)
- PBXIP1 (PBX homeobox interacting protein 1)
- NEAT1 (nuclear paraspeckle assembly transcript 1)
- KRT17 (keratin 17)
- RHOB (ras homolog family member B)

Down-regulated or lower (44):
- LYZ (lysozyme)
- SLC20A1 (solute carrier family 20 member 1)
- CAV1 (caveolin 1)
- TSPYL5 (TSPY like 5)
- THBS1 (thrombospondin 1)
- SLC35F2 (solute carrier family 35 member F2)
- ASCL1 (achaete-scute family bHLH transcription factor 1)
- PPIF (peptidylprolyl isomerase F)
- CAV2 (caveolin 2)
- CAB39 (calcium binding protein 39)
- SLC25A32 (solute carrier family 25 member 32)
- GPX3 (glutathione peroxidase 3)
- CYCS (cytochrome c, somatic)
- ENOPH1 (enolase-phosphatase 1)
- DUSP4 (dual specificity phosphatase 4)
- CHIC2 (cysteine rich hydrophobic domain 2)
- CTNNAL1 (catenin alpha like 1)
- NT5E (5'-nucleotidase ecto)
- PHLDA1 (pleckstrin homology like domain family A member 1)
- OSBPL3 (oxysterol binding protein like 3)
- ARHGAP29 (Rho GTPase activating protein 29)
- FOSL1 (FOS like 1, AP-1 transcription factor subunit)
- AREG (amphiregulin)
- EIF5A (eukaryotic translation initiation factor 5A)
- CD69 (CD69 molecule)
- FYN (FYN proto-oncogene, Src family tyrosine kinase)
- ID1 (inhibitor of DNA binding 1)
- DKK1 (dickkopf Wnt signaling pathway inhibitor 1)
- IER3 (immediate early response 3)
- SPRY2 (sprouty RTK signaling antagonist 2)
- AK4 (adenylate kinase 4)
- F2RL1 (F2R like trypsin receptor 1)
- EREG (epiregulin)
- ANXA3 (annexin A3)
- BICC1 (BicC family RNA binding protein 1)
- LPL (lipoprotein lipase)
- SERPINE2 (serpin family E member 2)
- SLC43A3 (solute carrier family 43 member 3)
- PROM1 (prominin 1)
- FABP4 (fatty acid binding protein 4)
- GADD45A (growth arrest and DNA damage inducible alpha)
- MAFF (MAF bZIP transcription factor F)
- MAL (mal, T cell differentiation protein (MAL blood group))
- UPP1 (uridine phosphorylase 1)
